BRD-K43389698_BMS-387032_HME1_3_h_1.11_um
Homo sapiens, Harmonizome dataset LINCS L1000 CMAP Signatures of Differentially Expressed Genes for Small Molecules

Set type: small molecule perturbation
Association: gene-small molecule associations by differential expression of gene following small molecule perturbation
Measurement: gene expression by L1000 assay

Increased expression (55):
- SYT1 (synaptotagmin 1)
- CFH (complement factor H)
- GPM6A (glycoprotein M6A)
- CTSH (cathepsin H)
- SELENOW (selenoprotein W)
- LANCL1 (LanC like glutathione S-transferase 1)
- GUSBP3 (GUSB pseudogene 3)
- CYFIP2 (cytoplasmic FMR1 interacting protein 2)
- CFB (complement factor B)
- IFITM2 (interferon induced transmembrane protein 2)
- COL3A1 (collagen type III alpha 1 chain)
- PECAM1 (platelet and endothelial cell adhesion molecule 1)
- TSPAN13 (tetraspanin 13)
- TMSB15A (thymosin beta 15A)
- CHN2 (chimerin 2)
- NTS (neurotensin)
- TFPI (tissue factor pathway inhibitor)
- IFITM3 (interferon induced transmembrane protein 3)
- IDO1 (indoleamine 2,3-dioxygenase 1)
- WIF1 (Wnt inhibitory factor 1)
- CBX3 (chromobox 3)
- RARRES1 (retinoic acid receptor responder 1)
- 1060P11.3
- SNX10 (sorting nexin 10)
- IDH2 (isocitrate dehydrogenase (NADP(+)) 2)
- LTBP3 (latent transforming growth factor beta binding protein 3)
- ASRGL1 (asparaginase and isoaspartyl peptidase 1)
- SPINT2 (serine peptidase inhibitor, Kunitz type 2)
- CPVL (carboxypeptidase vitellogenic like)
- GALNT12 (polypeptide N-acetylgalactosaminyltransferase 12)
- NPR3 (natriuretic peptide receptor 3)
- NUPR1 (nuclear protein 1, transcriptional regulator)
- PRAME (PRAME nuclear receptor transcriptional regulator)
- QPRT (quinolinate phosphoribosyltransferase)
- PLCB4 (phospholipase C beta 4)
- SLC4A4 (solute carrier family 4 member 4)
- ARL3 (ARF like GTPase 3)
- CHRDL1 (chordin like 1)
- PROM1 (prominin 1)
- FZD6 (frizzled class receptor 6)
- CLIC5 (CLIC family member 5)
- SLC35A3 (solute carrier family 35 member A3)
- BAMBI (BMP and activin membrane bound inhibitor)
- PROS1 (protein S)
- EVL (Enah/Vasp-like)
- EMX2 (empty spiracles homeobox 2)
- NPTX2 (neuronal pentraxin 2)
- NMU (neuromedin U)
- IFITM1 (interferon induced transmembrane protein 1)
- RBP1 (retinol binding protein 1)
- ALDH1A1 (aldehyde dehydrogenase 1 family member A1)
- NDN (necdin, MAGE family member)
- TSPAN7 (tetraspanin 7)
- NETO2 (neuropilin and tolloid like 2)
- PXMP2 (peroxisomal membrane protein 2)

Decreased expression (156):
ABL1, ADM, ADO, ADRB2, AHNAK, AREG, ARL4C, ATF3, BCL6, BHLHE40, BMP2, BTG1, BTG2, CBLB, CCL5, CCNF, CD9, CDC25A, CDC42EP4, CEBPB, CEBPD, CHIC2, CSRP1, CXCL8, DDIT4,
DHRS2, DNAJB1, DST, DUSP1, DUSP14, DUSP4, DUSP5, DUSP6, DYRK2, DYRK3, EGFR, EGR2, EHD1, EIF5, EMP1, ETS1, ETS2, FASTKD5, FHL2, FOSL1, FOSL2, FOXO1, FZD7, GADD45A, GADD45B,
GAS1, GATA3, GCH1, GEM, GFPT2, GLIPR1, GNLY, GSPT2, HAS2, HBEGF, HES1, HMOX1, HOPX, HOXA5, HSPA6, ICAM1, IER2, IER5, INSIG1, JMJD6, JUN, JUNB, JUND, KLF2, KLF4,
KLF6, KLHL9, KRT14, KRT15, KYNU, LAMB3, LDHB, LDLR, LMNA, LRIG1, LTF, MAFB, MAFF, MARCKS, MCL1, MICAL2, MIR22HG, MYBL1, MYBPC1, MYC, NAMPT, NAV2, NDRG1, NFIL3, NFKBIA,
NKG7, NOTCH2, NR4A2, NRIP1, PDGFA, PFKFB3, PHLDA1, PHLDA2, PLAU, PRKCD, PTGER4, PTX3, RAP2B, RELB, RGS2, RHOB, RIN2, RRS1, S100A12, S100A8, S100A9, SDC4, SERPINB2, SERTAD2, SGK1,
SIK1, SLC30A1, SLC5A3, SMAD3, SMAD7, SORL1, SOX4, SOX9, SPHK1, SPP1, SPRY2, SQSTM1, SRGN, SUV39H1, TACSTD2, TBX3, TGIF1, TICAM1, TIPARP, TJP2, TNFAIP3, TNIP1, TUFT1, UPP1, VEGFA,
WEE1, ZFAND5, ZFP36, ZFP36L1, ZFP36L2, ZNF22
